GSE129241 4 V 6 VALPROIC ACID HUMAN
Homo sapiens, Enrichr library RummaGEO DrugPerturbations 2025

Study: GSE129241
Set type: genes differentially expressed after treatment with a drug or compound
Resource: https://rummageo.com/

Up-regulated or higher (227):
ADAMTS8, ADRA1A, ARHGAP24, ARID5B, ARPP21, ASCL2, ATP23, ATP8B3, BAMBI, BCL11A, BCO2, BMP4, BMPR1B, BRINP2, BTN3A2, C11orf87, CALB1, CARTPT, CBLN1, CBLN2, CCDC13, CCDC169, CCDC73, CCL2, CD226,
CD36, CD83, CD9, CDH18, CDKN2A, CFAP276, CFAP299, CFAP95, CHSY3, CLDN5, CLXN, COL12A1, COL8A2, COMP, CPNE4, CPQ, CREG1, CSGALNACT1, CXCL14, CXXC1, CYP46A1, DAW1, DHH, DHRS3, DIRAS3,
DLX2, DMRT2, DMRTA2, DNAAF3, DNER, DUXA, DYNLRB2, EFCC1, ELMOD1, EPHA6, ESAM, ESYT3, FAM181B, FCRLB, FOXE1, FOXJ1, FOXL2, FPGT, FSTL5, GABRB1, GABRE, GAD1, GALNTL6, GATA4, GCHFR,
GGH, GPRC5A, GRM7, HAND1, HAND2, HAP1, HLA-B, HLA-F, HLA-G, HMX2, HOATZ, HORMAD2, HOXA10, HOXA13, HOXA4, HOXA5, HOXA7, HOXA9, HOXB1, HOXB13, HOXB4, HOXB5, HOXB6, HOXB7, HOXB8,
HOXB9, HOXC10, HOXC12, HOXC13, HOXC4, HOXC9, HOXD10, HOXD11, HOXD4, HOXD8, HOXD9, HPCAL4, HS3ST1, HTRA1, ICAM1, ID2, IGFBP7, IKZF1, INHBB, IRF6, ITM2A, KCNG1, KCNJ2, KCNJ5, KCNK1,
KCNV1, KLC3, LAYN, LDLRAD4, LMCD1, LRAT, LTK, LYPD6B, MAFB, MAL2, MAMLD1, MC4R, MIA, MIXL1, MORN5, MRLN, MSX1, MT1E, MT2A, MT3, MYOM2, NABP1, NANOS3, NCR3LG1, NELL1,
NHLRC1, NKX2-5, NKX2-6, NKX3-2, NMNAT3, NMRK1, NPRL3, NPY, NT5C1A, NT5E, NTRK2, OAF, ODAD3, PAX1, PCDH20, PCDH9, PDE11A, PDGFD, PDK4, PENK, PIKFYVE, PMEPA1, POMC, POSTN, POTEC,
PPIC, PPIL6, PPP1R14C, PRAC2, RAB36, RASD2, RGCC, RGS9BP, RIT2, ROPN1L, RUNX3, SAMD13, SAMD3, SATL1, SH3RF3, SIAE, SIX2, SLC13A5, SLC25A48, SLC32A1, SLC38A3, SLC6A1, SLC7A10, SLCO1C1, SPAG6,
SPINK2, SSTR1, STT3A, SYNC, TAFA4, TBX15, TBX3, TCAF2, TCEA3, TDO2, TES, TIFA, TMEM117, TPD52L1, TRADD, TRH, TRIM69, TRIM7, TTLL9, TWIST1, WDR72, WNT1, WNT10B, WNT11, WNT7A,
ZFYVE28, ZMYND10

Down-regulated or lower (211):
GAB2 ITGB5 LIMK1 ADAMTS4 TNNC1 PRSS23 P2RX3 OPALIN MMP24OS CYP11A1 BEST4 HMGA1 TP53 CDR2L EEF1A1 KIF25 MICAL1 NHLH2 PDIA2 ADD2 MYH2 LIN28A CNTNAP1 FABP3 SALL4
PARVG NBPF6 PLXNA4 PLA2G12B ACACA FGFBP3 ZSWIM5 B3GNT8 MEIOSIN MRC1 EBF3 SREBF2 SALL1 OTP HPSE2 LHX1 PDE9A MYOZ1 GNAS HSPB2 FST SFRP1 LHX4 INKA2 TMEM97
NHLH1 KRT33B ROBO3 PKDCC TLR4 CLPSL2 CACNG1 NKX6-1 ETV3L PCDHA1 POU2F2 SIM1 C13orf42 SOX21 LHX5 HSD17B3 NKX1-1 PLA2G3 GNAT3 RAB25 CTPS1 PARVB WFIKKN1 ELAVL3 C19orf85
SGCA YPEL4 FASN ELAVL4 NR6A1 RTP5 TCL1B SAMSN1 MTA3 ZDHHC18 OXER1 SH2D3C DPYSL3 HDGF RAB6B ARHGEF2 VRTN PIRT HES3 VSTM5 CACNA1E CREB3L4 APOC1 ISL1 CACNG6
MCM5 LPCAT4 KLHL35 SCRN1 ACTN3 PMFBP1 PLP1 FZD5 ACOT12 SYT7 SYT12 SOAT2 TLCD1 NPEPL1 TOX4 HMGCS1 MCM7 XKR5 COXFA4L2 AMHR2 GPHA2 PEX14 MYT1L EIF4A1 FES
OR1G1 CHRNA3 SLC6A8 LDB3 SEMA4C PHOX2B DCX GPBAR1 ISLR2 ARID3A ACLY PCDHGB6 STYXL2 SOX12 SCD RFX5 NEFM GREB1L ZFP42 C16orf96 CRYBA1 ATP9A ASPDH SALL2 NBPF4
SPTAN1 TRIM71 DLK1 RLBP1 MUSK TFAP2A ITLN2 FAM236B PRLHR KAT6B TMDD1 MMAB CIMIP2B C1RL FN3K MYO1E SLC6A20 FDPS LDLR MYBPC3 FBXW4 INSIG1 AFAP1 UBL4A STMN2
KLHL30 FZD7 ADH5 PHOX2A SINHCAF FADS2 INA MAP4K4 TMEM119 DDX5 ARMCX1 NKX6-2 PRDM14 PLCXD3 NPRL2 MFHAS1 PIK3R3 PAGR1 GLDC MARVELD1 NRG1 SCUBE1 RET CD24 RUSC1
PHYHD1 DIPK1C KCNJ9 S100A4 MYO3B RFX8 EBF2 PKMYT1 AMER3 PKP1 SP7
